Organism: Homo sapiens
Source: Harmonizome dataset LINCS L1000 CMAP Signatures of Differentially Expressed Genes for Small Molecules
Set type: small molecule perturbation
Association: gene-small molecule associations by differential expression of gene following small molecule perturbation
Measurement: gene expression by L1000 assay

Increased expression (75):
- CD24 (CD24 molecule)
- CANX (calnexin)
- DDIT3 (DNA damage inducible transcript 3)
- SULF1 (sulfatase 1)
- HERPUD1 (homocysteine inducible ER protein with ubiquitin like domain 1)
- TAGLN (transgelin)
- DSP (desmoplakin)
- SLC7A11 (solute carrier family 7 member 11)
- RGS10 (regulator of G protein signaling 10)
- HSP90B1 (heat shock protein 90 beta family member 1)
- TNNT1 (troponin T1, slow skeletal type)
- RGCC (regulator of cell cycle)
- HSPA6 (heat shock protein family A (Hsp70) member 6)
- KRT23 (keratin 23)
- ATF3 (activating transcription factor 3)
- MTHFD2 (methylenetetrahydrofolate dehydrogenase (NADP+ dependent) 2, methenyltetrahydrofolate cyclohydrolase)
- DAB2 (DAB adaptor protein 2)
- HMOX1 (heme oxygenase 1)
- ANXA1 (annexin A1)
- GALNT6 (polypeptide N-acetylgalactosaminyltransferase 6)
- SERPINH1 (serpin family H member 1)
- IFRD1 (interferon related developmental regulator 1)
- COL15A1 (collagen type XV alpha 1 chain)
- THBS1 (thrombospondin 1)
- H2AC6 (H2A clustered histone 6)
- CCN2 (cellular communication network factor 2)
- NIBAN1 (niban apoptosis regulator 1)
- HSPA1A (heat shock protein family A (Hsp70) member 1A)
- MICAL2 (microtubule associated monooxygenase, calponin and LIM domain containing 2)
- IER5 (immediate early response 5)
- CAMK2N1 (calcium/calmodulin dependent protein kinase II inhibitor 1)
- PAPSS2 (3'-phosphoadenosine 5'-phosphosulfate synthase 2)
- THBS2 (thrombospondin 2)
- HSPD1 (heat shock protein family D (Hsp60) member 1)
- HSP90AB1 (heat shock protein 90 alpha family class B member 1)
- SCGB2A2 (secretoglobin family 2A member 2)
- OGT (O-linked N-acetylglucosamine (GlcNAc) transferase)
- GREM1 (gremlin 1, DAN family BMP antagonist)
- COL11A1 (collagen type XI alpha 1 chain)
- MFAP3L (microfibril associated protein 3 like)
- CBS (cystathionine beta-synthase)
- GLUL (glutamate-ammonia ligase)
- S100P (S100 calcium binding protein P)
- HEBP1 (heme binding protein 1)
- CXCL12 (C-X-C motif chemokine ligand 12)
- ASNS (asparagine synthetase (glutamine-hydrolyzing))
- HSPA8 (heat shock protein family A (Hsp70) member 8)
- BAG3 (BAG cochaperone 3)
- ASPN (asporin)
- RND3 (Rho family GTPase 3)
- SHMT2 (serine hydroxymethyltransferase 2)
- XBP1 (X-box binding protein 1)
- CCT2 (chaperonin containing TCP1 subunit 2)
- DDIT4 (DNA damage inducible transcript 4)
- PTP4A1 (protein tyrosine phosphatase 4A1)
- EGLN3 (egl-9 family hypoxia inducible factor 3)
- TMEM158 (transmembrane protein 158)
- ORM1 (orosomucoid 1)
- COL5A2 (collagen type V alpha 2 chain)
- NEBL (nebulette)
- SLC7A5 (solute carrier family 7 member 5)
- COL4A1 (collagen type IV alpha 1 chain)
- ADAM9 (ADAM metallopeptidase domain 9)
- DNAJB1 (DnaJ heat shock protein family (Hsp40) member B1)
- PDGFD (platelet derived growth factor D)
- MB (myoglobin)
- COL1A1 (collagen type I alpha 1 chain)
- SCGB2A1 (secretoglobin family 2A member 1)
- POLR1C (RNA polymerase I and III subunit C)
- VEGFA (vascular endothelial growth factor A)
- WARS1 (tryptophanyl-tRNA synthetase 1)
- 1060P11.3
- THY1 (Thy-1 cell surface antigen)
- CTSK (cathepsin K)
- HSPH1 (heat shock protein family H (Hsp110) member 1)

Decreased expression (44):
ALDH1A2, ANP32B, AQP3, BST2, CDC42, CDKN1C, COX8A, CST3, FABP5, GATA2, GNAS, GPX3, GSTP1, GTPBP8, HOXC6, HPGD, IFI30, KRT5, LGALS3BP, LIMA1, MACF1, MAGED1, MAOA, NDN, NTS,
PRDX2, PTGDS, RPN2, S100A2, SFN, SFRP1, SFTPA2, SFTPB, SFTPC, SFTPD, SMARCA4, SPINK2, SPTBN1, SUV39H1, TFPI, TIAM1, TXNIP, UBA1, WFDC2

Set: BRD-K00088062_Tpl2_NCIH1836_6.0_h_40.0_um
